influenza A_mouse_spleen, 1 day post-infection_GSE57454_microbe:318
Mus musculus, Enrichr library Microbe Perturbations from GEO

Study: GSE57454
Set type: genes differentially expressed after infection
Resource: http://www.ncbi.nlm.nih.gov/geo/

Up-regulated or higher (288):
Erg28, 1110004F10Rik, Micos13, Acp5, Actb, Ahcyl2, Aif1, Akr1a1, Akt2, Aldoa, Alox5ap, Amy2a4, Amy2a5, Anxa1, Anxa2, Anxa5, Ap2m1, Apoe, Arf3, Arhgdia, Arrb2, Arrdc3, Asprv1, Atic, Atp1a1,
Atp5mf, Atp6v0c, Atp6v1d, Atp6v1f, Atp6v1g1, AW112010, Bcap29, Bola2, C1qa, C1qc, C5ar1, Camp, Cap1, Capns1, Cct5, Cd300lf, Cd33, Cd3d, Cd3e, Cd3g, Cd63, Cd68, Cd7, Cd8a, Cd8b1,
Cfl1, Chmp2a, Clec4d, Clec4e, Clic1, Cpb1, Csf3r, Ctla2a, Ctrb1, Ctsd, Cxcl2, Cxcr2, Cyb5d1, Cyba, D17H6S56E-5, Dad1, Dctpp1, Ddit4, Ddx21, Ear10, Eef2, Eeig1, Efhd2, Eif2s3x, Eif3d,
Eif3f, Eif3g, Eif3i, Eif3k, Eif4a1, Eif4b, Eno1, Eno1b, Entpd1, Erh, Etfb, Ets2, Etv3, Fam53c, Fcna, Fpr1, Fpr2, Ftl1, Fxyd5, G6pdx, Gda, Glrx, Ighv3-6, Gm5177, Cstdc4,
Gm6682, Gm6981, Gm8580, Gnai2, Lilrb4b, Gpr171, Gpr65, Grina, Hcls1, Hdc, Higd2a, Hp, Hpgd, Hspa9, Id2, Ier3, Ifi27l2a, Ifit3, Ifitm1, Ifitm2, Ifitm6, Ifngr1, Igbp1, Il1b, Il1r2,
Il2rb, IL1F9, Il7r, Itk, Kbtbd11, Laptm5, Lcn2, Ldb1, Ldha, Leprotl1, Lgals9, Lilrb4a, Lipa, Lrg1, Lsm7, Ltb, Ltf, Ly6c1, Ly6a, Map1lc3b, Mcemp1, Mif, Mir682, Mir692-1, Mmp8,
Mmp9, Mpo, Mrc1, Mrgpra2a, Mrps33, Ms4a6b, Msrb1, Myc, Myd88, Naa50, Nacc1, Ndufa2, Ndufb4, Ndufb6, Ndufb7, Nfe2l2, Nfil3, Nfkbia, Ngp, Nhp2, Nifk, Nkg7, Nme1, Nop10, Nop53,
Ear1, Oasl2, Park7, Pcbd2, Pf4, Pgk1, Pglyrp1, Phf5a, Pkm, Pnpla2, Pomp, Ppat, Ppbp, Ppp1ca, Ppp1r14b, Prelid1, Prg2, Prkar1a, Psmb3, Psmb6, Psmc1, Psme2, Ptpn22, Pygl, Rab27a,
Rab8a, Rab8b, Rac2, Ranbp1, Rbm3, Retnlg, Rhog, Rn7sk, Rnps1, Rpl13, Rpl14, Rpl18, Rpl28, Rpl36, Rpl37, Rpl6, Rpl8, Rps10, Rps15, Rps29, Rpsa, Rs5-8s1, Rsu1, Rtp4, Runx3,
S100a11, S100a6, S100a8, S100a9, Sar1b, Saraf, Scd1, Sdhaf1, Selenop, Selenow, Sell, Selplg, Septin9, Sesn1, Sf3a2, Sh3bgrl3, Siglece, Sigmar1, Sla, Slc40a1, Slfn1, Slfn2, Slfn4, Slpi, Snap23,
Snapc5, Snord49b, Snrpd2, Sri, Ssr2, Tbcb, Tcf7, Tgtp1, Thy1, Timm17a, Tmsb10, Tnfrsf12a, Tnfrsf18, Tox, Trappc3, Trav12-2, Trav4d-4, Trdv2-2, Trem1, Trim25, Tuba1c, Tubb5, Txnip, Tyrobp, Uba52,
Ube2v1, Ubl5, Vcam1, Vdac1, Vps25, Vps26b, Wfdc17, Wfdc21, Yeats4, Zbp1, Zdhhc18, Zfp36l2, Zfp52

Down-regulated or lower (312):
Iglc3 4632427E13Rik 5730408K05Rik 6330407A03Rik 9430025C20Rik 9530009G21Rik Washc4 A430107J10Rik A630001G21Rik Abi1 Agfg1 Ahnak Ahsp Akap8 Alas2 Angptl1 Ankrd44 Anp32a Anp32b Araf Arf4 Arhgap15 Ash1l Atf7ip Atp6v0a1
Atrx Azin1 B2m B3gnt5 Bank1 Baz1a Baz2b Bcl11a Birc6 Bpgm Brwd1 Btla Canx Ccar1 Cct8 Cd180 Cd19 Cd22 Cd24a Cd274 Cd53 Cd55 Cdc73 Cdk13 Cdk8
Celf1 Cert1 Chd2 Chst3 Clec2i Clk1 Clk4 Cmah Cnot6l Cox20 Cpsf6 Cr2 Csnk1g3 Ctse Ctsh Cul3 Cx3cr1 Cyb561a3 D130062J21Rik Ddx46 Ddx5 Ddx6 Dhx15 Dmxl1 Dnaja1
Dnajb4 Dock10 Dynll1 Eif4a2 Eif5 Eml4 Erbin Erdr1x Ergic2 Ero1b Esyt2 Fam111a Fchsd2 Fnbp4 Fndc9 Fos Fosb Fubp1 G530012D18Rik G930009F23Rik Gas5 Gdap10 Gla Gm10548 Gm10825
Atp6-ps H3f5 Zfp992 Gm15455 Gm15466 Krtap10-22 Gm6793 H2-T25 Gvin4 Gpcpd1 Gpr18 Gpr183 Gpx1 Grap2 Gypa H1f2 H60b Hba-a1 Hbb-b1 Hbb-bt Hemgn Hhex Hmgb3 Hnrnpa2b1 Hnrnph1
Hnrnph3 Hnrnpu Hsp90b1 Hspa8 Hsph1 Huwe1 Ifi203 Ifnl2 Ikzf3 Insyn2b Itga4 Itsn2 Ivns1abp Jun Kansl1 Kcnj13 Kdm5a Klf2 Klf6 Kmo Kmt2a Kmt2c Kmt2d Krtap5-1 Krtap5-2
Krtap5-3 Krtap5-4 Laptm4a Lat2 Lbh LOC433053 Lpgat1 Lrch1 Luc7l2 Luc7l3 Lyn Lyz2 Macf1 Malat1 Malt1 Mdm4 Med13 Mettl23 Mir181d Mir207 Mir328 Mir346 Mir598 Mir667 Mir680-3
Mir684-1 Mir703 Ms4a1 Ms4a4a Ms4a6c mt-Co2 Myadm Mycbp2 Nipbl Nktr Ca2 Nxpe4 Oga Ogt Orm2 Osbpl8 Pan3 Pgap1 Phf20l1 Phip Phxr4 Plac8 Pnisr Pnn Polg2
Polr2k Pou3f1 Prdx2 Prpf4b Prpf38b Prrc2c Psg23 Ptbp2 Pten Ptma Ptprc Pum2 Ifi209 R3hdm1 Ralgps2 Rbm12b2 Rbm25 Rbm26 Rbm39 Rbm5 Rel Rgs2 Rhob Rn4.5s Rnase6
Rnf115 Snord3b4 Rock1 Rpl26 Rpl30 Rpl34 Rsrc2 Rsrp1 S1pr1 Samd9l Scaper Scarna17 Sec61g Serinc3 Sf3b1 Sfpq Siglecg Slamf1 Slc15a4 Slc25a37 Slc38a9 Slc4a1 Slc4a7 Slc9a7 Smarce1
Smg1 Snapc3 Snora30 Snora31 Snora5c Snora75 Snord14e Snord22 Snord47 Snord82 Snx2 Snx30 Spag9 Srcap Srek1 Srsf1 Srsf11 Srsf2 Srsf3 Srsf5 Srsf7 Stap1 Strbp Sub1 Supt20
Tasor Tbrg3 Tec Tfrc Tgfbr1 Tial1 Tlr1 Tmem161b Tmem163 Tmsb4x Tpt1 Tra2a Tra2b Trim34a Trim59 Tspan13 Tut4 Ube2d2a Uchl4 Uvrag Vps13b Wac Wnk1 Xist Xkrx
Xpo7 Ypel5 Ythdc1 Zc3h11a Zc3h7a Zcchc7 Zfand5 Zfc3h1 Zfp207 Zfp831 Zfr Zmym5
